Organism: Homo sapiens
Source: Enrichr library Old CMAP
Set type: genes differentially expressed after treatment with a drug or compound
Resource: http://www.broadinstitute.org/cmap/

Up-regulated or higher (100):
- TNFRSF25 (TNF receptor superfamily member 25)
- MPP3 (MAGUK p55 scaffold protein 3)
- SH3TC1 (SH3 domain and tetratricopeptide repeats 1)
- POLM (DNA polymerase mu)
- NR2F1 (nuclear receptor subfamily 2 group F member 1)
- RNF19B (ring finger protein 19B)
- ACTR1B (actin related protein 1B)
- GSTA4 (glutathione S-transferase alpha 4)
- DGCR8 (DGCR8 microprocessor complex subunit)
- EIF1 (eukaryotic translation initiation factor 1)
- FGFBP1 (fibroblast growth factor binding protein 1)
- PLCG2 (phospholipase C gamma 2)
- PPIL2 (peptidylprolyl isomerase like 2)
- DEPTOR (DEP domain containing MTOR interacting protein)
- VAMP2 (vesicle associated membrane protein 2)
- ASIC1 (acid sensing ion channel subunit 1)
- CD79B (CD79b molecule)
- KAT6A (lysine acetyltransferase 6A)
- APBB2 (amyloid beta precursor protein binding family B member 2)
- ATAD5 (ATPase family AAA domain containing 5)
- TLR2 (toll like receptor 2)
- RABEP2 (rabaptin, RAB GTPase binding effector protein 2)
- EML3 (EMAP like 3)
- RPS6KA2 (ribosomal protein S6 kinase A2)
- PLA2G1B (phospholipase A2 group IB)
- SMAD3 (SMAD family member 3)
- TRIB2 (tribbles pseudokinase 2)
- BMP7 (bone morphogenetic protein 7)
- S100A2 (S100 calcium binding protein A2)
- IGFBP5 (insulin like growth factor binding protein 5)
- ITM2C (integral membrane protein 2C)
- CTRL (chymotrypsin like)
- NFKBIL1 (NFKB inhibitor like 1)
- PMEL (premelanosome protein)
- CDK3 (cyclin dependent kinase 3)
- ZNF419 (zinc finger protein 419)
- SFTPB (surfactant protein B)
- FLJ11292
- LTB4R (leukotriene B4 receptor)
- STS (steroid sulfatase)
- HLCS (holocarboxylase synthetase)
- FAM30A (family with sequence similarity 30 member A)
- MYL4 (myosin light chain 4)
- CAMK2B (calcium/calmodulin dependent protein kinase II beta)
- SFI1 (SFI1 centrin binding protein)
- PRDM2 (PR/SET domain 2)
- ZNF747 (zinc finger protein 747)
- RPH3AL (rabphilin 3A like (without C2 domains))
- UBE3A (ubiquitin protein ligase E3A)
- NFATC1 (nuclear factor of activated T cells 1)
- PQBP1 (polyglutamine binding protein 1)
- RHOBTB2 (Rho related BTB domain containing 2)
- ACOT11 (acyl-CoA thioesterase 11)
- CD83 (CD83 molecule)
- EZR (ezrin)
- PRKACA (protein kinase cAMP-activated catalytic subunit alpha)
- HPX (hemopexin)
- CDC14B (cell division cycle 14B)
- CCDC85C (coiled-coil domain containing 85C)
- MYL6 (myosin light chain 6)
- SLC6A8 (solute carrier family 6 member 8)
- FGD1 (FYVE, RhoGEF and PH domain containing 1)
- KRIT1 (KRIT1 ankyrin repeat containing)
- ZBTB7A (zinc finger and BTB domain containing 7A)
- ZNF606 (zinc finger protein 606)
- TMC6 (transmembrane channel like 6)
- STK4 (serine/threonine kinase 4)
- SLC1A4 (solute carrier family 1 member 4)
- SH2B1 (SH2B adaptor protein 1)
- ARVCF (ARVCF delta catenin family member)
- SLC52A1 (solute carrier family 52 member 1)
- FGFR1 (fibroblast growth factor receptor 1)
- RABGAP1L (RAB GTPase activating protein 1 like)
- SLC16A2 (solute carrier family 16 member 2)
- LOC100287076
- BCL9 (BCL9 transcription coactivator)
- APC (APC regulator of Wnt signaling pathway)
- SLC39A9 (solute carrier family 39 member 9)
- PHF3 (PHD finger protein 3)
- TRIP10 (thyroid hormone receptor interactor 10)
- ARHGAP35 (Rho GTPase activating protein 35)
- RBFOX1 (RNA binding fox-1 homolog 1)
- LOC171220
- SPAG6 (sperm associated antigen 6)
- SOX3 (SRY-box transcription factor 3)
- PLEKHM1 (pleckstrin homology and RUN domain containing M1)
- S100A8 (S100 calcium binding protein A8)
- CDK12 (cyclin dependent kinase 12)
- TAB1 (TGF-beta activated kinase 1 (MAP3K7) binding protein 1)
- MCC (MCC regulator of Wnt signaling pathway)
- PML (PML nuclear body scaffold)
- MYCL (MYCL proto-oncogene, bHLH transcription factor)
- EIF5A2 (eukaryotic translation initiation factor 5A2)
- GNPTAB (N-acetylglucosamine-1-phosphate transferase subunits alpha and beta)
- GALNT12 (polypeptide N-acetylgalactosaminyltransferase 12)
- NDRG2 (NDRG family member 2)
- ZNF37BP (zinc finger protein 37B, pseudogene)
- DRC8 (dynein regulatory complex subunit 8)
- MINDY3 (MINDY lysine 48 deubiquitinase 3)
- TM4SF1 (transmembrane 4 L six family member 1)

Down-regulated or lower (100):
- TRAIP (TRAF interacting protein)
- ERCC4 (ERCC excision repair 4, endonuclease catalytic subunit)
- SPON2 (spondin 2)
- GK3 (glycerol kinase 3)
- RASAL1 (RAS protein activator like 1)
- WDR25 (WD repeat domain 25)
- HGSNAT (heparan-alpha-glucosaminide N-acetyltransferase)
- SPATA2L (spermatogenesis associated 2 like)
- CAMK1 (calcium/calmodulin dependent protein kinase I)
- H4C6 (H4 clustered histone 6)
- KRT24 (keratin 24)
- ZNF10 (zinc finger protein 10)
- GTF3C5 (general transcription factor IIIC subunit 5)
- LOC100272228
- ANXA2P3 (annexin A2 pseudogene 3)
- STARD3 (StAR related lipid transfer domain containing 3)
- ZMAT5 (zinc finger matrin-type 5)
- MTMR11 (myotubularin related protein 11)
- ZNF816 (zinc finger protein 816)
- HPS6 (HPS6 biogenesis of lysosomal organelles complex 2 subunit 3)
- TUBG2 (tubulin gamma 2)
- CHML (CHM like Rab escort protein)
- MT1HL1 (metallothionein 1H like 1)
- NPTX1 (neuronal pentraxin 1)
- NOCT (nocturnin)
- HYI (hydroxypyruvate isomerase (putative))
- SMA4
- NDE1 (nudE neurodevelopment protein 1)
- ARC (activity regulated cytoskeleton associated protein)
- HOXA4 (homeobox A4)
- RNF123 (ring finger protein 123)
- SUZ12P1 (SUZ12 pseudogene 1)
- H2BC10 (H2B clustered histone 10)
- MMP15 (matrix metallopeptidase 15)
- STARD5 (StAR related lipid transfer domain containing 5)
- ZNF639 (zinc finger protein 639)
- ZNF329 (zinc finger protein 329)
- KANSL1L (KAT8 regulatory NSL complex subunit 1 like)
- FBRS (fibrosin)
- H1-3 (H1.3 linker histone, cluster member)
- H4C4 (H4 clustered histone 4)
- VASH2 (vasohibin 2)
- ITGA3 (integrin subunit alpha 3)
- SERGEF (secretion regulating guanine nucleotide exchange factor)
- HERC6 (HECT and RLD domain containing E3 ubiquitin protein ligase family member 6)
- KDM7A (lysine demethylase 7A)
- H3C2 (H3 clustered histone 2)
- CHM (CHM Rab escort protein)
- GPR27 (G protein-coupled receptor 27)
- NBEAL2 (neurobeachin like 2)
- CSTA (cystatin A)
- BTBD7 (BTB domain containing 7)
- ZFP37 (ZFP37 zinc finger protein)
- EYA2 (EYA transcriptional coactivator and phosphatase 2)
- IFT70A (intraflagellar transport 70A)
- IL4R (interleukin 4 receptor)
- ANKRD40 (ankyrin repeat domain 40)
- BCORL1 (BCL6 corepressor like 1)
- RIPK4 (receptor interacting serine/threonine kinase 4)
- IPO8 (importin 8)
- IRF1 (interferon regulatory factor 1)
- PLD3 (phospholipase D family member 3)
- C5 (complement C5)
- CCDC69 (coiled-coil domain containing 69)
- SLC47A1 (solute carrier family 47 member 1)
- WDR62 (WD repeat domain 62)
- SLC9A8 (solute carrier family 9 member A8)
- LRRC37A2 (leucine rich repeat containing 37 member A2)
- SYNC (syncoilin, intermediate filament protein)
- TUBA3D (tubulin alpha 3d)
- CCNO (cyclin O)
- SMPDL3B (sphingomyelin phosphodiesterase acid like 3B)
- XRCC3 (X-ray repair cross complementing 3)
- PRR14L (proline rich 14 like)
- PHEX (phosphate regulating endopeptidase X-linked)
- RAB36 (RAB36, member RAS oncogene family)
- GATA4 (GATA binding protein 4)
- RABL3 (RAB, member of RAS oncogene family like 3)
- TMEM209 (transmembrane protein 209)
- TRMT2A (tRNA methyltransferase 2A)
- ZNF136 (zinc finger protein 136)
- IRAK4 (interleukin 1 receptor associated kinase 4)
- GNG7 (G protein subunit gamma 7)
- GTF2H3 (general transcription factor IIH subunit 3)
- ZC3H3 (zinc finger CCCH-type containing 3)
- ZCWPW1 (zinc finger CW-type and PWWP domain containing 1)
- PRRG2 (proline rich and Gla domain 2)
- KDM5C (lysine demethylase 5C)
- NALF2 (NALCN channel auxiliary factor 2)
- TAF13 (TATA-box binding protein associated factor 13)
- TARP (TCR gamma alternate reading frame protein)
- SCNN1B (sodium channel epithelial 1 subunit beta)
- C19orf73 (chromosome 19 open reading frame 73)
- PAIP2B (poly(A) binding protein interacting protein 2B)
- EPB41L5 (erythrocyte membrane protein band 4.1 like 5)
- KRI1 (KRI1 homolog)
- GNAZ (G protein subunit alpha z)
- KCNK12 (potassium two pore domain channel subfamily K member 12)
- ZBTB22 (zinc finger and BTB domain containing 22)
- CYP2R1 (cytochrome P450 family 2 subfamily R member 1)

Gene set: cefaclor-2843
